Organism: Mus musculus
Source: Enrichr library HDSigDB Mouse 2021
Set type: gene signatures collected for Huntington's disease research
Resource: https://www.hdinhd.org/

Genes (608):
Abca3, Abca7, Abcg1, Abhd8, Ablim2, Actrt3, Adamts4, Adamts6, Adamtsl5, Adarb1, Adcy3, Adcy4, Adgra2, Adgrl1, Adprm, Adrb2, Ahdc1, Amdhd1, Amot, Ang6, Angptl6, Ankdd1a, Ankmy2, Ankrd55, Ano8,
Anxa1, Ap3m2, Apba2, Apold1, Arap3, Arg2, Arhgap32, Arhgef10, Armcx2, Asap3, Asprv1, Atl1, Atp1b2, Atp23, Atp2b4, Atp6v1e2, Atp8b2, Avpi1, Axin2, B4galt4, Baiap2l1, Bcl9, Bcorl1, Begain, Bex3,
Bmf, Bricd5, Bspry, Cacfd1, Cacna1f, Caly, Camk2n1, Camta1, Capn12, Capn5, Caprin2, Card10, Cavin1, Cbx7, Ccdc112, Ccdc14, Ccnb1ip1, Cd5, Cd96, Cdc42ep4, Cdc50b, Cdc7, Cdca7l, Cdh23, Cdk18,
Cdk2, Cdkn1c, Cds1, Cep70, Cep95, Cgn, Chd7, Chd9, Chst7, Cib2, Cited4, Ckb, Cklf, Cldn12, Cldn7, Cldnd2, Clec12a, Clic6, Clip3, Clybl, Cmtm4, Cnfn, Cnn3, Cnpy4, Cntnap1,
Col6a3, Col9a2, Coro6, Cpeb3, Cpt1b, Cpt1c, Cr2, Crbn, Crip1, Crip2, Crygs, Csnk1e, Csrnp1, Ctif, Ctla4, Ctnnal1, Cubn, Cxadr, Cxxc5, Cyfip2, Cyp1a1, Cyp1a2, Cyp1b1, Cyp2r1, Cyp2u1,
Cysltr1, Dbn1, Dbndd1, Dchs1, Ddah2, Ddit4, Dennd2c, Dgkd, Dhdh, Dhrs13, Dixdc1, Dlg4, Dlk2, Dll1, Dnajc12, Dnhd1, Dock3, Dok4, Dusp8, Dyrk3, Ecrg4, Eef1a2, Efhd1, Efna1, Eif5a2,
Elapor1, Elapor2, Elovl4, Eno2, Enpp4, Enpp5, Epha1, Ephb6, Erbb3, Erp27, Errfi1, Espn, Extl2, F12, F2rl1, Fam13a, Fam181b, Fam184a, Fam216a, Fam234a, Fam241b, Fam8a1, Fance, Fbxl16, Fbxl8,
Fbxo2, Fbxo32, Fbxo44, Fcrlb, Fdxr, Fermt2, Fez1, Fgf11, Fgf9, Fgfrl1, Fhl1, Fhod1, Flot1, Flywch1, Fnbp1l, Foxa3, Foxc1, Foxd2, Foxo3, Foxo4, Frmd6, Fsd1, Fsip1, Fxyd1, Fxyd2,
Fxyd7, Fyco1, Fyn, Fzd3, Gabbr1, Gal3st4, Galm, Galr2, Gamt, Garre1, Gcat, Gchfr, Gdpd3, Gdpd5, Gfi1, Gipc1, Git1, Gls, Gna11, Gng8, Gnl1, Golga7b, Gpat3, Gpc2, Gpr160,
Gpr171, Gprasp2, Gprasp3, Gprin3, Gpx3, Grin3b, Grpel2, Gse1, Gspt2, Gstm2, Gtf2ird1, Gzma, H2aj, H2bc12, H2bc14, H2bc15, H2bc21, H2bc6, Habp4, Hcfc1r1, Hdac7, Hecw2, Hes6, Hook2, Hoxb7,
Hpcal4, Hsd17b6, Hspa2, Icam2, Icos, Id2, Igsf3, Il18r1, Il18rap, Ildr1, Irf6, Isyna1, Itga3, Itgb1bp2, Itgb7, Itm2c, Jag2, Jarid2, Jsrp1, Jup, Kat6a, Kif1a, Kifc2, Kiss1r, Klf12,
Klrg1, L3mbtl3, Lama5, Laptm4b, Layn, Lgals6, Lmbr1l, Lrg1, Lrrc1, Lrrc20, Ltbp4, Ly9, Lypd3, Lzts3, Mamld1, Man2a2, Maoa, Map3k12, Map3k6, Map4k2, Mapk3, Mapre3, Marcksl1, Mast1, Mast4,
Mboat7, Mesp1, Metrn, Mfge8, Mfhas1, Mical1, Mllt11, Mmp7, Mmrn1, Morc4, Mpzl1, Mpzl2, Mrgbp, Mst1, Mt3, Mtarc1, Mtmr11, Mturn, Mxra7, Myadm, Myh10, Myl6b, Myo1c, Myo1d, Myo1g,
Myom1, Myom2, N4bp2l2, Nabp1, Nav1, Nckap1, Ndfip2, Ndrg2, Nectin3, Nfe2, Nfia, Nkd2, Nlgn2, Nlrp12, Nmb, Nme4, Nmrk1, Nod2, Nosip, Noxa1, Npas1, Nrbp2, Nrgn, Nrm, Nrsn2,
Nrtn, Nrxn2, Nt5dc2, Nt5m, Ntn5, Ntng2, Nudt10, Ocel1, Odad3, Olr1, Ovgp1, Oxr1, P2rx1, P3h3, P3h4, P4ha2, Pacsin3, Palld, Patj, Pcgf2, Pcnx2, Pcolce, Pcsk1n, Pcsk5, Pde5a,
Pdzd4, Pdzd7, Peli2, Perp, Pfkfb4, Pfkm, Pfkp, Pgap3, Pgbd1, Pgm2l1, Phf20, Phldb1, Pianp, Pias3, Pkn3, Plaat3, Plac8, Plcd1, Plcl2, Plekha5, Plekhg2, Plekhh2, Plekhh3, Plxdc1, Plxnb1,
Pmch, Pnma2, Podxl2, Polr3gl, Pomgnt2, Pou4f1, Ppfia3, Ppm1n, Ppp1r12c, Ppp1r13l, Ppp2r2b, Ppp4r4, Prdm8, Prkcb, Pros1, Prr7, Prrt2, Prrt3, Prune1, Prxl2a, Ptch1, Pth2, Ptk2, Ptms, Pwwp3a,
Pygo2, Rab11fip5, Rab24, Rab37, Rab3c, Rab3ip, Rabac1, Radx, Rai1, Rai2, Rala, Ralgps1, Rapgef3, Rapgef6, Rara, Rasa3, Rasal1, Rasgef1a, Rbm17, Rcor3, Reck, Reep5, Rell2, Rem2, Rexo2,
Rexo5, Rgs2, Rhobtb3, Rhoc, Rimklb, Rims3, Ring1, Rnase4, Rnf157, Rnf24, Robo3, Rpl37rt, Rpp25, Rps6ka5, Rtn2, Rtn3, Rundc3a, Rundc3b, Rybp, S1pr1, Samd1, Scamp5, Scarf2, Scnn1a, Selenom,
Sema4d, Sema4f, Septin3, Septin4, Septin6, Serpine2, Serpini1, Sgce, Sh2d1a, Sh3bgrl2, Shisa2, Sirpa, Sirt4, Sit1, Skap1, Slc16a11, Slc17a7, Slc22a17, Slc22a23, Slc25a23, Slc25a29, Slc25a37, Slc26a6, Slc29a1, Slc29a2,
Slc43a1, Slc44a1, Slc4a8, Smad3, Smagp, Smarcd3, Snai3, Snrk, Sox4, Sox8, Sparc, Speg, Spink2, Spon1, Spry1, Ss18l1, St8sia1, Stag3, Stard10, Stat4, Sting1, Stk17b, Stpg1, Stx1a, Sucnr1,
Susd3, Susd4, Sv2a, Svil, Syngr1, Syngr3, Syt11, Sytl2, Sytl3, Tafa1, Tbc1d15, Tbl1x, Tcea2, Tcea3, Tcfl5, Tead2, Tex14, Them6, Tiparp, Tjp3, Tlcd3b, Tle3, Tm7sf2, Tmcc2, Tmem106c,
Tmem14a, Tmem154, Tmem169, Tmem44, Tmem45b, Tmem59l, Tmem71, Tmem9, Tmie, Tmub1, Tnfrsf10b, Tnfsf4, Tnnt1, Tob1, Tpst1, Trib2, Trim46, Trim69, Trim7, Trip10, Trnp1, Trpc1, Tshz3, Tspan5, Tspan7,
Tspan9, Tspyl2, Ttc21a, Tubb2a, Tubb2b, Tubb3, Tubb4a, Tubg2, Tuft1, Ubald2, Ubqlnl, Ubtd1, Unc45a, Upk1a, Vcl, Vipr1, Wdr54, Wnt1, Wnt10b, Xpnpep2, Yjefn3, Ypel1, Ypel2, Ypel3, Ypel4,
Zbtb21, Zcchc24, Zdhhc11, Zdhhc19, Zdhhc9, Zfp90, Zhx3, Zmym2

Gene set: Genes Up-Regulated In Genes Changed In HDACi 4B Vs Vehicle Treated Healthy Donor Blood Cells GSE30933
Study: GSE30933
